GSE176008 4 V 1 AZACITIDINE HUMAN
Homo sapiens, Enrichr library RummaGEO DrugPerturbations 2025

Study: GSE176008
Set type: genes differentially expressed after treatment with a drug or compound
Resource: https://rummageo.com/

Up-regulated or higher (1851):
SLC37A4, SRSF7, PSMD3, ZDHHC12, RPS6KL1, COX17, COX7A2, DCUN1D1, RPS15A, RANBP1, EXOSC3, GHITM, CCNA2, SNRPD2, ELOVL1, SNRPB, MRPL47, TBK1, PSMD2, ATP13A3, GPN2, PRKAR2A, POLR2M, TYW3, SP100,
RPL37A, SAAL1, CCDC51, NCAPG2, ANAPC4, VMP1, CDCA8, AKAP10, SDHA, SELPLG, NAA15, PDCD5, COX5B, HADHA, GOLM2, CYSLTR1, SRP54, STK32B, CBX6, MYO1F, PIGX, LNPK, GYG1, SAMTOR, PIGH,
RPL14, TMEM230, SERPINB1, TMEM126A, NUP37, PTK2B, IMMT, GALNT1, ACAP1, IGFBP7, ADIPOR2, LSM6, PLEKHB2, XPOT, API5, DOK2, RFC3, DPM1, ARHGAP9, FKBP5, MCUR1, BTN3A3, RPS12, ANKEF1, M6PR,
SEC61G, RPL31, ZFP91, COX6A1, TAPBP, UMAD1, CCDC88B, RILPL2, RAP1GAP2, ERO1A, TFRC, MRPL20, COX6C, MAP3K5, RPS29, NDUFB10, RAB11FIP1, MOB1A, CD163L1, PPIP5K2, RPN2, PSMG2, RHOG, GLIPR1, ADGRE5,
RPS27, PCCB, THOP1, P2RY2, POLK, OXCT1, PSMD11, LYRM1, DNAJB1, PSMD8, MUSK, RPS7, GCLC, PPM1B, RNF41, HAT1, COG2, RELT, RFC4, S100PBP, DPP4, GPN3, TTC39C, PTPRU, AAGAB,
FANCI, HSPD1, SRP9, ZNF622, H2BC5, MCM3, FAM91A1, DERL2, CACNB4, FMNL1, CDC123, DCAF11, GAMT, ENTHD1, PKN1, GALC, PCDHB11, COPE, IL6R, ANAPC5, PIK3R5, SUV39H1, KNL1, KIF14, LYN,
KHSRP, SELENOT, RUMY1, PPIL2, NLRP2B, MED12, SNW1, SYNGR2, DHTKD1, LSM12, PYURF, SEC14L2, SMU1, CSE1L, ZCCHC9, MCM8, PARK7, CIP2A, LYSMD3, TCP1, SLC16A7, EIF3I, FCAMR, ERI1, STAM2,
ARL6IP5, LRPAP1, U2AF2, TIPIN, S100A4, POC1A, SQOR, TRMO, GPX1, MASTL, SORT1, LACC1, MRPL16, GRID1, SRPRA, GGH, WASHC3, ERI2, FBXO9, HEATR3, SCO2, UBR7, ARPC2, MS4A3, DENND4A,
HSD17B11, MAP3K21, FLVCR2, SP140L, SUZ12, TMEM70, DSE, STK4, ANXA7, GPR34, TRAM1, CD44, FUZ, TPMT, ZFP36L2, USP1, FGD3, PARL, TOR1AIP1, ETFB, NDUFAF8, CDADC1, SYTL1, MGST1, GDI2,
ANXA1, TUBB4B, CHCHD7, EIF3M, ARL6IP4, TUBA1C, APOL6, TMED7-TICAM2, ASGR2, CENPI, ZC3H12D, SIRT7, NDC1, NCKAP1L, ATG3, RPL6, LAMP5, NCAPD3, LDLR, RPS17, SLC7A6, OPN3, SLC43A1, PSMB1, RPS6,
HSPA9, NCF2, DCTN3, KCNAB2, RGS14, SERBP1, PSMA2, CARD19, PLA2G4A, CDK5, AASDHPPT, PDCL3, CEP192, IDH3A, DNAJC21, CLPB, RPS25, MRTFA, HMGB1, VDAC3, TBXAS1, GMFG, ESRRA, UQCRFS1, NFS1,
BRMS1L, DCK, CKAP5, GUF1, SP4, TYK2, CORO1A, NEDD1, ADAP1, PLCXD1, UCHL3, KIF2C, DUS2, WDHD1, UBR2, RPL21, YY1AP1, COPS4, CAPZA1, OLFML2B, NUDT21, VCF1, SCARB1, PGAM5, RNGTT,
GOLPH3, ZNF22, PSME3IP1, CLNS1A, USP48, COTL1, LNPEP, ARL6IP1, ATPAF2, RAC2, AP1S3, DTD2, CD244, KMT5A, GTPBP10, CD300LB, BPNT1, DEPDC1B, RAMAC, PARVG, CYBA, BCL2L12, OCIAD1, CEP20, NINJ2,
RAB31, TLR6, CEBPA, LETM1, FBXO42, TAFA2, DENR, LIN7A, YBX1, ACAA2, DEF6, EIF2S1, GLO1, SLC38A5, MAPRE1, RPL8, PADI2, FBL, APOBR, PDHX, RPL38, C11orf21, TLR7, CDCA5, RSL1D1,
PGM2, FECH, ATP5PD, NDUFA13, NCBP1, HACD2, MTO1, RAD23B, XRCC5, MICB, RPS6KA4, CENPU, GRB2, LLPH, GPSM3, DAZAP1, GTF2B, SNRNP48, STMP1, SMIM15, GPR141, NDUFV1, TTLL10, NUS1, HEATR5B,
MRPL39, ECHDC2, P2RY6, ATP5MC1, HINT3, ARHGEF18, ARHGEF1, SAR1B, PTPN22, HNRNPL, CCSAP, PLS1, TTF2, HINT1, ALOX5AP, RAB5IF, SYTL3, VSIR, CPSF3, IPO5, GABPB2, E2F2, H2AZ2, SRBD1, UHMK1,
RAB32, ACTR3, SPAG5, EVI2A, GRK3, IL10RA, TESC, ZCCHC17, RUNX1, B3GNT7, DOCK5, KIF20B, RBM23, CD58, GUCD1, ADRB2, SGK3, CCDC18, CPT2, NUP107, GART, FAM135A, SNRNP27, MIS18A, GPR132,
TPM3, CNTRL, ATP5F1B, RBL2, ARHGAP30, PRKX, GIGYF2, ATAD2, ANKRD44, DIAPH1, FES, SEPSECS, TMED8, NELFCD, IFNGR1, PLP2, CCR6, HMGN2, KIF15, CCT7, CFAP73, UBC, USO1, RIOK2, DPP3,
PSMA3, RBMX, PNPLA6, TATDN3, ANKRD13A, ADSS2, MACROH2A1, MAP3K8, NDUFA7, SLC19A1, CARD9, STAT4, PLIN4, RAD50, SMCHD1, SUCLG1, MAP2K1, THUMPD2, EIF1AX, RPSA, H2BC4, GRK2, IAH1, SSB, GSAP,
NAGA, GRK6, LRRC58, NUP42, KIF21B, ATP10A, RIN3, XRN2, SIGLEC10, LY75-CD302, RBBP7, ICAM3, RPL11, HLA-B, WAC, FASTKD1, RPS8, GTF3C6, DTYMK, MRPL9, HDGF, GEN1, TFAP2E, LMAN1, DYNC1LI1,
TYROBP, WAS, RNASET2, DLST, PSMC2, TMA7, ADPGK, GEMIN7, OMA1, ARHGAP45, PIGB, CENPK, PPP4R2, NDUFS5, TUBA1B, TALDO1, RPS5, EEF1B2, NUP58, LRRC25, C12orf75, GK, STXBP2, ISY1-RAB43, PSMB4,
HMMR, SLC38A1, SLC66A2, NEK6, USP15, XRCC3, SMARCA2, FBXO41, AK1, MMADHC, TNFRSF4, PCGF5, RPL37, HVCN1, BNIP2, RPL27, MTRR, C8orf76, RCCD1, MAP3K2, LYSMD2, GRPEL1, DOK1, RINL, ATPSCKMT,
RPLP0, SLC8B1, RPS10, DSN1, POLR2B, MOB3A, NEK7, C21orf91, PYCARD, SH3BGRL3, AKNA, YIPF1, ABHD14B, HIRIP3, ZWINT, MTMR14, H2AZ1, TOX4, RNPEP, PPM1M, ANKRD66, CDK1, CMTM6, H1-4, RNASEH2B,
CNPY3, RER1, CYB5R4, IRAK1, PRG2, ARPC1B, TMEM9B, SELENOF, UIMC1, TPI1, GLRX, SMAP2, AIF1, C3orf38, NCF1, PPP4R3B, ZDHHC2, ATP5PB, RRM2, RPL7A, CYRIB, ECHDC1, ALPK1, IL21R, LRR1,
CAB39, ACSL4, SPMIP5, PNRC2, IRAG2, APIP, UCP2, SASH3, C1QBP, NFKBIE, MCM7, NUDT5, CCNB1, BMAL2, EIF2S3, WIPF1, RHOF, RBX1, FRRS1, SNRNP25, P2RX1, LAP3, TWF2, SEMA4D, IDH2,
ATAD5, NDUFB3, NIFK, TMED2, NAA20, NMT1, TOPBP1, TMEM144, CCNB2, OXER1, PIK3R1, LIN54, PCNA, YME1L1, CYTH4, ZBTB7A, DNAJB11, EIF5AL1, ARHGAP19, STT3B, CWC25, RBM18, COQ3, CNOT10, ACSS1,
ACER3, VCPIP1, AFTPH, CYB561A3, HORMAD1, PSMA1, CS, CMPK1, CCT8, PLD4, CYTL1, SUSD3, KIF23, ALOX5, PFN1, MPHOSPH6, COA6, PPA2, PLA2G2F, RTN3, PRC1, BAG2, TMEM60, HOOK2, MRPL41,
DDTL, TOR3A, CD74, CDC5L, ATP5F1A, HCST, SEC61B, EXOC6, ANP32E, LIG4, ITPRIPL1, NDUFAF1, TRPV2, ZWILCH, ING3, DNM1L, OSBPL8, ATP8B4, EIF3L, CCM2, IARS2, SEC62, QSOX1, RPL12, ADCY7,
CDC20, PTPRJ, IL15RA, SACM1L, SPTY2D1, CDC42SE1, MTDH, DNMT1, PDE7A, WDR5, KLHL8, SNX5, KLHL21, EMP3, RPL23A, RWDD4, CEP55, SIRPA, ARV1, ABHD12, SLC25A40, DTL, MBD4, MBNL1, COPB1,
MAPK1, CEP76, PRPF40A, DLGAP5, CEBPB, XRCC6, HAUS4, SRXN1, TRAPPC3, RLIG1, ARTN, CD300A, CISD2, NIBAN1, SHLD2, COMMD8, PIGK, SNU13, BEST1, CKS2, GINS2, ATP5MF, PSD4, CD1C, CIITA,
NUFIP2, EXOC3, H2AC20, RAP1A, RPS6KB2, KAT5, DNAJA3, TIMM9, BOLA2-SMG1P6, VPS4B, RPLP1, LONP2, NDUFAB1, EIF2AK1, ETNK1, PTPN2, SDHAF3, UQCRQ, RPL29, MTPN, CTDSPL2, SCIMP, ABI1, DHRS4L2, POLE4,
CSF2RA, EIF2B3, MAGT1, CCDC43, CD52, SLAMF1, RPL35, PDS5A, RPS3, ESYT2, SNX20, SDHB, PLK4, HLA-DRB5, SDHD, SSR1, MRPL58, HSP90AA1, GNL2, LYRM7, LRRFIP1, GON7, NME2, HAUS8, NUDT18,
RPS24, C6orf62, UTP18, IER2, SGO1, RAD18, ATP6V0E1, RNF126, BRI3BP, POLD1, DAZAP2, SHOC2, VPS26C, RNF34, RSRC1, SLC12A6, MAD2L1, NDUFB1, AP3B1, HJURP, ARL5A, BCAT2, AURKA, ATP5PO, FOXRED1,
ATP5MG, EIF4E, CCNDBP1, CLEC7A, ZNF655, CEP63, FEN1, POLR1B, COXFA4, PPIA, MILR1, DNAJC3, NDUFA6, HNRNPC, CELF2, POLR2E, RBM34, SS18L2, PTP4A2, NRDC, ARRB2, BAG4, CSGALNACT2, CGAS, CHAF1A,
DPEP2, UBE2S, COX5A, FGL2, SRP72, GGCT, PRR33, B3GAT3, OGFOD1, RNF125, VAV1, TRAT1, KCTD18, NUSAP1, KGD4, TRMT6, DCXR, ACTR10, RPN1, TNFAIP8L2-SCNM1, PRADC1, NOD2, MRPL37, APBB1IP, VTA1,
CCT5, DNM2, TUFM, EPRS1, ARMC1, BRCA1, SUCLA2, UBA52, SCAF11, LSM5, MRPL54, SNRPG, DCUN1D5, RPA3, BORA, AURKAIP1, DBF4, CHD1L, PSMB3, KCNK13, MKRN1, PPM1G, ALYREF, SH3BP1, GTF2H2,
KATNA1, SPINT2, SLIRP, ATP5MC3, RIDA, HAUS3, ISG20L2, FAM53B, SMARCD2, ELOC, PHKG2, RTN4IP1, TARS1, CTNS, SCCPDH, KCNN4, RNF166, SLCO4A1, STK39, UBE2M, EEF1D, BID, AZIN1, PPARGC1B, SUMO1,
E2F4, C4orf46, SIRPB1, MYCBP, NNT, CNOT1, NDUFB4, LBR, TCF19, STAMBPL1, TAGAP, PRELID1, IDI1, CCNI, MRGBP, UBE2N, PTPN11, SLBP, RAD51AP1, SFMBT1, AATF, CACYBP, SPC24, PARN, IGFLR1,
RGS19, NCOR1, SLC17A9, COX8A, TRIM25, GCHFR, CENPW, CKS1B, MLH1, EIF4H, C19orf38, TMEM14B, PSMD9, DR1, AKR1B1, B3GNT5, INSL4, MACC1, GSTCD, PRPF4, ARMC10, OSBPL11, PTEN, DOK3, CARNMT1,
SURF1, RACK1, WDR76, RPL41, SNRPE, ANKRD49, NIPSNAP3A, SARAF, GPR27, CD1D, KRT73, MCM4, STK38L, SETD3, SLX9, SGO2, CCND3, PRCC, TMSB4X, MRPS16, ALDH18A1, APOC2, DOCK8, TMCO1, TAF4,
CD48, GMCL1, RPL13A, ARL8B, BLOC1S2, BLTP3B, RNFT1, BARD1, UQCR11, VDAC2, RASAL3, HLA-DMB, SLK, MAN2B1, MICOS10, NUP54, ZNF511, LMBRD2, MRPL3, HNRNPLL, TMX1, C2CD2L, LOC112694756, PHGDH, AK6,
CHEK1, SLF1, ACTR6, HIGD2A, APPL1, STK10, TRPM7, CASP4, HCLS1, CPT1B, MDH2, PSMB10, CAAP1, ITGB2, CASP8, TMF1, DDX39A, GM2A, DDX46, ERAP1, NDUFS7, RECQL, CXCR1, SLU7, TTK,
UQCRB, MIS12, ATP11B, NDUFA12, ESCO2, ZUP1, PDE3B, KCNE3, HNRNPF, ZCCHC8, DNAJC7, CST3, RNF6, ASB8, TAOK3, MRPS33, ABHD5, TMED3, NAA50, TINF2, HMOX2, OLIG2, SLC35F5, PRKCD, ASF1A,
BDH1, MRPL13, AP4E1, NCAPH, RECQL4, CCT6A, MMS22L, TEX30, COX7A2L, CUL1, IPCEF1, RFT1, NIT2, PEBP1, PEX2, RAB33B, PTPN1, TMED7, CACNA2D3, FAF1, IQGAP1, ARHGEF39, LDHB, GAPDH, MRPL38,
TET2, HRH2, PAG1, COX7C, NPM1, HIPK1, DEK, TRIM64B, NUF2, RPS27A, PNKD, GSPT1, OIP5, RACGAP1, RPL7L1, ROCK1, DCP2, NDOR1, INTS13, POLE2, PPIP5K1, RPS21, EED, NDUFC2, NUP93,
RPS6KB1, WDR89, DKC1, MICOS13, ADGRG3, ARIH2, PPHLN1, METTL21A, FDFT1, SLC4A1AP, SOAT1, MIER1, UBE2F, NDUFB5, ENY2, SUN2, MELK, TSNAX, SHQ1, CHST11, RRM1, RIPK2, MAIP1, RNPS1, MRPS34,
PSMC6, NOL7, APEH, HELB, TMEM229B, CEP128, PPP1R9B, AP3M1, RPL26, CD300C, INPPL1, TOMM5, EIF3K, RPL7, COX7B, DARS2, FBXO6, PA2G4, SMIM13, DENND1C, SERF2, HAVCR2, MIMS1, MRPL30, PSMD14,
FAR1, CENPL, PGK1, MCTP2, UXT, NDUFS8, IFI35, COPS3, RPL30, RHOQ, COX6B1, LARP1B, SLC25A46, PLIN3, ACTG1, POU2F2, EBNA1BP2, TMPO, USP32, UBL4A, TRABD, SFT2D1, ITGAL, AHSA1, FBXO5,
JAML, HPS5, KCNG2, METAP2, TYMS, KIF11, IDE, MCRIP2, LONP1, MRS2, ACSL5, GNPTAB, G2E3, GSTK1, PFKFB2, ABCB10, DDX39B, PRR13, KIAA2013, FYB1, ATP6V1E1, CR1, MRPL12, UCHL5, EXOSC9,
CANX, ASDURF, OGFRL1, BANK1, VPS29, SERGEF, CHCHD4, UBXN2B, CMC2, PRR11, B2M, CPSF2, RPS19BP1, PSMB2, ARID5A, CASP5, FARSB, DNAJC9, MRPS15, SLC25A20, NSF, SCAF1, IL18, ITGAM, HAUS2,
PSMB8, SEC11C, KIAA0930, EVI2B, IMPA1, TXNDC11, SMC4, PTGES3, ARHGDIB, CNOT8, ASF1B, TRAF3IP3, CC2D1A, PSTPIP2, MTIF2, MTREX, PTBP3, NGLY1, TNFAIP8, ALKBH5, BCCIP, ARFGEF1, RMI1, NUP210, FKBP4,
RFFL, NIF3L1, SDF4, CEP85, FCGR1A, LMAN2, PISD, BATF, JMJD6, NDUFC1, SPNS3, CEBPG, BOLA3, MRPL48, GPAT3, ZNF100, RPS15, GPATCH11, ZFX, ZC3H15, SRSF10, CCP110, NDUFS1, HIGD1A, LSM4,
TLR1, NAT8, TFDP1, EFTUD2, TNFRSF18, NCR3, CISH, CYCS, CD180, CFAP119, RBL1, FANCM, CD4, TBC1D31, SFXN4, TMEM131L, SLC39A9, CMC1, UBA2, CLPX, HLA-DPA1, RDH11, HELQ, TMBIM6, COASY,
ITGAX, NSUN5, PITRM1, ZNF395, RAB3GAP2, IL10RB, KIFC1, HSPE1, ACAP2, PPP1CA, RCSD1, SEC14L3, DMAP1, APOL4, HSD17B12, RBM27, MCTP1, UBLCP1, GPX7, LYPLA1, THEMIS2, VPS45, PSME1, TXNRD1, PLGRKT,
TIFAB, NANS, ATP5MJ, GAPVD1, TIPE2, ETFA, PSPH, GMIP, C6orf89, MCM5, CNOT11, CLINT1, FBXO45, KDM1B, UBE2L3, PAICS, CRIP3, ABHD18, SPCS1, CEP152, PREB, SASS6, ZEB2, MYBL1, E2F8,
TAF10, MBOAT1, CCR1, ATP6V1D, MPHOSPH9, VDAC1, PIK3AP1, PTMA, CRNKL1, PTPRC, SUSD1, DLAT, DCPH1, DHFR, TRAPPC14, TXN2, TRERF1, TUBGCP2, VBP1, PCNX1, MRPS27, TXNL4A, RAB20, TBC1D14, CIAO2A,
VARS1, CHCHD3, MTCH2, MRPL23, CDC45, STARD7, SNX10, RPL32, PKMYT1, PIGY, HCCS, ACSS2, HDDC2, FBXO33, SPI1, YARS1, BCL2L13, ATP5MK, HLA-DMA, CCT3, TMEM183A, NCOA4, UQCR10, KLF16, XPO6,
RPL27A, NAAA, PDCD2, TMEM71, VMA21, HPS1, PTPN18, LRPPRC, QRSL1, DUT, SSR2, MORC3, PHB2, C9orf78, THOC7, C3AR1, CHCHD1, TRAPPC10, MPC2, FAM162A, ABHD10, EXOSC5, HMGA1, LRRC59, PRKCA,
PTPN7, B3GALNT2, ZBTB44, RPS6KA1, IMPDH2, BUB3, PI4KB, RBIS, BUB1, STX11, HSPA8, GTF2H1, POLD3, PSMD7, EEF1A1, SSR3, SF3B6, PPA1, ACOX1, GNAI3, ARHGEF6, RPL36AL, CCT4, POP5, MCM6,
LSP1, ANAPC7, RABGGTB, VPS35, CBFB, LDHD, HADH, SRPRB, SYCP2, ACTR2, ETFDH, LPXN, MAP3K20, TKT, NUDT1, ARF1, SPCS3, MAP3K1, CD1B, TCEA1, FASTKD5, UQCRC2, PTPN6, SYK, NIPSNAP2,
STING1, CINP, DNAJC8, MED21, PSME2, GLE1, LMNB1, TANGO2, GPR35, SHCBP1, HPCAL1, SLC25A15, MAPKAPK3, RMDN1, NOMO2, REXO5, IL1RAP, SLC35D1, IL2RG, PTPRA, SURF4, MCMBP, ARFGAP2, IDH3G, DDOST,
ABHD3, BUB1B, PSMD6, KANSL1, GPD1L, CLSTN1, TTC7A, BRIP1, TMED5, PLEKHA2, OTULINL, MARK2, PARPBP, LAMTOR3, MYO9B, COX4I1, HSD17B4, CAPZA2, MRPS6, TSEN15, PAPOLA, CLASP2, RPS6KA3, NCAPH2, PM20D2,
PIGBOS1, PRNP, PRSS57, SERP1, PSMA4, EFHD2, CENPX, ADSL, LAMTOR2, SFXN1, PPP1CB, INTS10, RAB8A, NDUFA2, H2BC21, LDHA, SLC16A3, GML, SIK3, ARPC3, RAN, TMBIM4, TNNI2, ITGAE, PSMA7,
TAF9, GABPA, MALSU1, BAK1, TNNT1, MDH1, RPS13, CHEK2, OSTF1, NPR2, JSRP1, RASSF1, NARS1, CRISP3, SEC23B, ARHGAP11A, TDP1, DDX11, ARF6, RNF167, TGFBR1, NOC3L, PRMT3, EXOC8, NRROS,
TOMM70, POLR1E, CCNH, PPP1R7, AK2, CSNK2B, EIF2A, MRPS35, AHCY, TSPAN33, GSR, DBNL, UQCRH, EDEM3, METAP1, UBE2D3, KPNA2, DIS3L, ERH, TIMM50, ZNF146, ABRAXAS2, NABP1, PSMA5, EDEM1,
MPC1, MIX23, PPP6R1, TOMM6, PHF10, SLC41A2, MRM2, COQ2, CHAF1B, SREK1IP1, ADIPOR1, CITED2, KDM2B, ARL11, EEF1AKMT2, ATP5F1C, ARPC5, POLE3, GDNF, NUDCD1, IKZF1, CCNI2, CSK, NOP10, LSM1,
BUD31, EIF2AK4, STEAP4, ATP5F1E, TUBGCP3, RAB27A, SLC7A8, HNRNPA2B1, MLEC, RASSF7, GNA15, MRPS10, MLC1, POLR2J, PGAM4, EEF1E1, SLAIN1, PITHD1, KCTD5, ABR, HMGB2, OSGIN2, PRDX3, UBAC1, RPS23,
H2BC12, NDUFB8, MTBP, TMT1A, NDC80, TMEM87A, SEH1L, LYAR, RMC1, CEP350, AVL9, GTF3A, UBE4A, OAZ1, PLEKHO1, ILF2, IGLL1, AFG3L2, CD1E, PSMB9, NSA2, JCHAIN, CALM2, PAK1IP1, MTMR10,
C16orf54, TMEM258, REPS1, TPRN, PCLAF, CDT1, GRAMD4, CDKN3, PABPC1L, BECN1, CDC42SE2, HCK, RASSF2, ARHGAP4, SNRPB2, ALG6, CYB561D2, SHMT2, RPL23, SF3B5, NDUFS6, AGA, HSH2D, WAPL, PSMB5,
PAXX, GCLM, KNSTRN, H2AX, NCF4, SLCO1B1, DTX3L, SLC25A19, PMPCB, SGMS1, SLC39A8, ZNF675, LRG1, PRELID3B, SUB1, UGP2, TGDS, RFLNB, EIF4A3, ANAPC11, ATP6V0B, TFAM, PPP6R3, TBC1D10C, UFC1,
TPX2, CEP19, PPIH, GOT2, DOCK2, DBI, MYO1G, EBAG9, GALNT3, APRT, RFC5, PDXDC1, RCC1, POTEF, HAUS6, VRK1, TMEM268, HLA-C, JTB, KIF22, GAB3, FANCD2, CENPC, CCDC117, MICAL1,
XBP1, MND1, CALHM6, DEPDC1, CLEC10A, RFC2, DCLRE1C, RPL4, GNPDA1, THUMPD3, ATP6V1A, LPCAT2, CHORDC1, DOCK10, MANBA, UBE2V2, VHL, UQCRC1, SNRPA, GFM2, CDKN2AIP, PPP6C, YEATS4, SRSF9, ARFIP2,
HACD4, PRKAR1A, ARRDC1, WDR83, PSMC1, RCOR1, SSBP1, AXIN1, TRIM38, RTF2, ERP29, TIMM17A, GMPR2, ALDH3B1, SLMAP, MRPL18, PLPBP, SNX11, GINS1, STOML2, RPL19, FAU, CD53, USP39, SLC25A10,
SPCS2, TREML4, CD300H, WDR1, FCER1G, CENPM, CNN2, TXNDC12, RHEB, ZCCHC10, IRAK4, FAM120A, HSPA14, ERGIC2, ALKAL1, SLC25A3, NUCKS1, RPLP2, IDH3B, INPP5D, NDUFV2, PRKAG1, KARS1, SLC35B2, MTFR2,
TRAPPC8

Down-regulated or lower (1196):
AASS, ABCA1, ABCA9, ABCC10, ABCD4, ABHD17A, ABLIM3, ACKR1, ACKR3, ACKR5, ACVR2A, ACVR2B, ACVRL1, ADAM12, ADAM19, ADAMTS1, ADAMTS10, ADAMTS6, ADCY10, ADCY4, ADGRA1, ADGRA2, ADGRF5, ADGRL1, ADGRL2,
ADGRL4, AFAP1, AFAP1L1, AFAP1L2, AFDN, AGAP3, AGBL5, AGFG2, AGO3, AGPAT4, AGRN, AHDC1, AIF1L, AIM2, AK1, AKT3, ALDH1L1, ALDH7A1, ALPK3, ALPP, ALX3, AMOTL1, AMY2B, ANGPTL2, ANGPTL4,
ANKRD36B, ANKRD37, ANKRD50, ANKRD6, ANKRD7, ANO10, AP2B1, APBB1, APOLD1, APP, ARAP3, ARGLU1, ARHGAP23, ARHGAP28, ARHGAP29, ARHGAP31, ARHGAP39, ARHGEF11, ARHGEF12, ARHGEF15, ARHGEF16, ARHGEF17, ARHGEF25, ARHGEF7, ARID1A,
ARID1B, ARL10, ARL6, ARMC9, ARMCX2, ARMCX5-GPRASP2, ARSG, ASAP3, ATN1, ATP8B1, ATP8B2, ATP9A, AUTS2, B3GALT5, B4GALNT4, BAALC, BAIAP2, BBS9, BCAR1, BCAR3, BCAS3, BCL11B, BCL6B, BCL9, BDH2,
BEND7, BEX2, BHMT, BICD1, BIN1, BLCAP, BMPR2, BOD1, BOK, BRD10, BRINP1, BRPF3, BSN, BST2, BTBD3, C14orf132, C14orf39, C16orf78, C18orf63, C19orf85, C1QTNF6, C22orf23, C2CD2, C2CD4C, C6orf141,
C8orf58, C8orf89, CA13, CACFD1, CACHD1, CACNA2D1, CACNG7, CACNG8, CALCRL, CALD1, CAMK2N1, CAMKK1, CAMSAP2, CAPN2, CARD10, CASC3, CASKIN1, CASKIN2, CASZ1, CAV2, CBX2, CBY1, CCDC102A, CCDC102B, CCDC148,
CCDC191, CCDC194, CCDC74B, CCDC85C, CCM2L, CCND1, CCNJL, CD109, CD151, CD276, CD300LG, CD34, CD40, CDC42BPB, CDC42EP5, CDH13, CDH19, CDH2, CDH5, CDHR3, CDIN1, CDKL1, CDR2L, CECR2, CELSR3,
CEMIP2, CEP112, CEP126, CERS1, CFL2, CGNL1, CHD6, CHRFAM7A, CHST15, CHST3, CHSY3, CIRBP, CLDN14, CLDN19, CLSTN3, CNN3, CNOT12, CNTNAP3C, COL25A1, COL4A2, CORIN, COX8C, CPAMD8, CPLANE1, CPNE2,
CPNE5, CPT1C, CPXM1, CRACD, CRACR2B, CREBBP, CRH, CRIP2, CRMP1, CROCC, CRTAC1, CRTC1, CRYBG3, CSRNP2, CSRNP3, CTDSPL, CTHRC1, CTIF, CTNNA1, CTNNB1, CTNND1, CTTN, CTTNBP2NL, CUBN, CUL7,
CX3CL1, CYP27C1, CYP2E1, CYP4X1, CYTH3, CYYR1, DAAM1, DAB2IP, DACT2, DAG1, DAPK3, DBH, DCBLD1, DCDC1, DCHS1, DCLK2, DDX25, DENND2A, DENND2B, DENND5B, DFFA, DGKH, DHRS12, DIO3, DIPK1B,
DIPK2B, DLGAP4, DLL4, DMPK, DMWD, DNAAF9, DNMBP, DNMT3A, DNMT3B, DOCK1, DOCK4, DOCK6, DOCK9, DOK4, DPPA4, DST, DTX3, DUSP16, DYNC1LI2, DYNC2H1, DYNC2I1, DYRK4, DZIP1L, EBF1, EBF4,
ECE1, ECSCR, EDC3, EDIL3, EFCC1, EFEMP2, EFNA1, EFNA2, EFNA3, EFNA4, EFNB2, EFR3B, EGFL7, EGFL8, EHD2, EHD3, ELFN1, EMCN, ENAH, ENTREP2, EPB41L1, EPB41L2, EPB41L4A, EPB41L5, EPHA2,
EPHB4, EPHB6, EPN2, ERBB2, ERC2, ERG, ERLN, ERV3-1, ERVW-1, ETF1, ETS1, EXOC3L1, EXPH5, F2RL1, FAM110D, FAM120B, FAM171A2, FAM171B, FAM219A, FAM229B, FAM43A, FARP1, FAT3, FAT4, FBLIM1,
FBLN1, FBN3, FBXL7, FBXO21, FGD5, FGD6, FGF1, FGF10, FGF11, FGF13, FGF17, FGFR1, FIGN, FIGNL2, FILIP1, FKBP10, FKBP7, FKBP9, FLNB, FLT1, FLT4, FMNL3, FN1, FNDC11, FNDC4,
FNDC5, FOXC1, FOXC2, FOXF1, FOXL1, FOXO1, FOXO3B, FRMD3, FRMD4A, FRMD6, FRMPD4, FSCN1, FSD1, FSIP2, FSTL1, FXYD6-FXYD2, FZD10, FZD4, GABRB2, GALNT8, GALNTL6, GAREM2, GARRE1, GATA3, GCGR,
GDI1, GDPD5, GFOD2, GGCX, GIGYF1, GIMAP8, GIPC1, GIT1, GJD3, GLG1, GLI3, GLIS1, GLYCTK, GNA11, GNG11, GNG7, GORASP1, GPC2, GPIHBP1, GPR137C, GPR161, GPR19, GPRC5B, GPSM1, GRAMD1A,
GRAMD1C, GREB1, GREB1L, GRK5, GSTO2, GTF2IRD1, GVQW3, GYPC, HABP2, HABP4, HAPLN3, HDAC7, HECTD4, HELZ2, HFM1, HHIPL1, HID1, HIPK2, HIVEP2, HKDC1, HMBOX1, HMCN1, HMCN2, HMG20A, HOOK2,
HOPX, HOXA2, HOXA4, HOXA5, HOXB13, HOXB3, HOXD8, HPS4, HRNR, HSPA12A, HSPA12B, HSPB2, HSPG2, HTR1E, HTRA3, HUWE1, HYAL2, HYI, ICAM2, ID3, IFIT5, IFITM3, IFT140, IFT27, IFT70A,
IFT81, IGDCC3, IGF1R, IGF2R, IGFBP4, IL11, IL11RA, IL34, IL6ST, INSYN2B, INTS3, INTU, IQCJ-SCHIP1, IQCK, IQSEC1, ISM1, ITGA10, ITGA5, ITGA8, ITGAV, ITGB1, ITGB5, ITM2C, ITPR3, ITSN1,
JAG2, JAM3, JCAD, JMY, JPH3, KANK3, KANSL1, KAT2A, KAT7, KAZALD1, KCNA6, KCNC4, KCNH8, KCNMB4, KCNQ2, KCNS3, KCTD10, KCTD11, KCTD17, KDM5B, KDR, KIAA1191, KIAA1217, KIAA1614, KIAA1671,
KIF1B, KIF1C, KIF26A, KIF27, KIF5C, KIF7, KIRREL1, KITLG, KL, KLC3, KLF7, KLHDC10, KLHDC8B, KLHL3, KLHL4, KLK1, KMT2A, KMT2B, KRABD2, KRT18, LAMA4, LAMC1, LARGE1, LARP6, LCN1,
LDB2, LEF1, LGR4, LHFPL2, LHFPL6, LHX6, LIMCH1, LIMK2, LIMS3, LIN28A, LINGO1, LLGL1, LMNB2, LMTK2, LNX1, LONRF3, LOXL2, LPIN3, LPP, LRCOL1, LRIG2, LRIG3, LRP11, LRP1B, LRP6,
LRRC2, LRRC32, LRRC75B, LRRC8A, LRRTM1, LSR, LTBP3, LUC7L, LUZP1, LYPD6, MACROH2A2, MAGED2, MAGI2, MAGI3, MALL, MAML2, MAN1B1, MAP2K6, MAP3K11, MAP4, MAP4K2, MAP4K3, MAP4K5, MAPK11, MAPK8IP3,
MARCKS, MARK1, MARK4, MARVELD2, MAST4, MBNL2, MCAM, MDFI, MDK, MEAK7, MECOM, MEGF6, MEGF8, MEOX1, METTL24, MEX3A, MEX3D, MFAP2, MICALL1, MIMS2, MMAB, MMP11, MMP14, MMP15, MMP2,
MMP28, MMRN2, MN1, MORN4, MPG, MPP2, MPRIP, MPZL1, MRTFB, MSANTD2, MSANTD3-TMEFF1, MSI1, MTMR2, MTSS2, MVB12A, MXRA7, MYCBP2, MYCT1, MYH10, MYO10, MYO1B, MYO1E, MYO6, MYO9A, MYORG,
NAALAD2, NANOS3, NAP1L2, NAP1L3, NAV1, NBEA, NBPF15, NBPF8, NCALD, NCKAP1, NCKAP5L, NDRG4, NECTIN2, NECTIN3, NEDD4, NEK3, NEO1, NES, NFAT5, NFATC4, NFIB, NGRN, NHERF2, NHSL1, NHSL2,
NID1, NINL, NKX2-3, NKX2-8, NLGN1, NLGN2, NLGN4X, NOTCH1, NOTCH3, NOTCH4, NPC1L1, NPHP3, NPIPB5, NPR1, NPTXR, NQO1, NRG3, NRP2, NXN, NYNRIN, ODAM, OGA, OLFM2, OPN5, OR51B2,
OR52N2, OR5AK2, OSBPL10, P3H1, P3H3, P3H4, PABPC4L, PABPC5, PACS1, PACS2, PAIP2B, PAK4, PALD1, PALS1, PARD3, PARD3B, PARD6G, PARVA, PBX2, PCBP4, PCDH1, PCDH10, PCDH12, PCDH17, PCDH18,
PCDHA10, PCDHA4, PCDHA7, PCDHA9, PCDHB10, PCDHB11, PCDHB12, PCDHB14, PCDHB15, PCDHB5, PCDHB8, PCDHGA11, PCDHGA9, PCDHGB4, PCDHGB7, PCDHGC3, PCGF2, PCMTD2, PDE10A, PDE4B, PDE4C, PDGFA, PDZD2, PDZD4, PEA15,
PEAK1, PFKM, PFN2, PGAP1, PGAP3, PGAP4, PGAP6, PHC1, PHF21B, PHLDB1, PHYHIPL, PIGU, PIK3C2A, PITPNM2, PKD1L1, PKIA, PKIG, PKN2, PKP4, PLA2G12A, PLA2G12B, PLA2G4C, PLA2G5, PLAAT3, PLCB4,
PLCG1, PLD2, PLEC, PLEKHA1, PLEKHA8, PLEKHG1, PLK2, PLLP, PLPPR5, PLSCR3, PLSCR4, PLVAP, PLXND1, PMEL, PMEPA1, POFUT2, POGZ, PPFIBP1, PPIC, PPM1F, PPM1J, PPP1R13B, PPP2R1A, PPP2R3A, PPT2,
PRCP, PRKAA2, PRKCH, PRKD2, PRKG2, PROCR, PRR29, PRRC2B, PRRX2, PRSS23, PRTG, PRUNE2, PRX, PRXL2B, PTCHD4, PTK2, PTK7, PTMS, PTPN12, PTPN14, PTPN21, PTPN4, PTPRB, PTPRG, PTPRK,
PTPRS, PXDN, PYGO1, QSER1, RAB11FIP3, RAB30, RAB3B, RAB3C, RAI14, RALA, RALGDS, RAMP2, RANBP10, RAPGEF3, RAPGEF5, RAPH1, RARB, RARG, RASAL2, RASGRP3, RASIP1, RASSF10, RASSF8, RBFOX2, RBM24,
RBM43, RBM5, RBMS2, RBMS3, RBP1, RBPMS, RCN1, RCOR2, RDX, RECK, RERE, RFLNA, RFTN2, RFX3, RGL2, RGS12, RGS3, RGS5, RHOC, RHOJ, RILPL1, RIMKLB, RIPOR1, RNASE12, RND2,
RNF150, RNF180, RNF217, ROBO3, RORA, RP1L1, RPS6KA2, RTKN, RTL8C, RTN4R, RUNX1T1, RYR3, S1PR1, S1PR3, SALL1, SALL2, SAMD4B, SAMD5, SANBR, SASH1, SAXO4, SCAMP5, SCARA3, SCARA5, SCARF1,
SCARF2, SCG5, SCHIP1, SCUBE1, SDCBP2, SEC24B, SELENOM, SEMA3F, SEMA3G, SEMA4C, SEMA4G, SEMA5B, SEMA6A, SEMA6C, SEMA6D, SENP7, SEPTIN4, SERPINA9, SERPING1, SERPINH1, SETD5, SFTA2, SGCB, SGCE, SGIP1,
SGSM1, SH2D3A, SH2D3C, SH3BP4, SH3BP5, SH3D19, SH3GL3, SH3PXD2A, SH3PXD2B, SH3RF3, SHANK3, SHC1, SHC2, SHE, SHF, SHISA6, SHROOM2, SHROOM4, SIN3B, SIX4, SIX5, SKIL, SLC12A4, SLC13A4, SLC16A1,
SLC16A2, SLC16A9, SLC22A17, SLC27A3, SLC29A4, SLC37A3, SLC39A13, SLC41A1, SLC4A4, SLC9A1, SLC9A5, SMAD4, SMAD9, SMIM10L2B, SMIM29, SMOX, SMTN, SMURF2, SNAP25, SNCAIP, SNCG, SNED1, SNRK, SNX25, SNX33,
SNX7, SOX11, SOX12, SOX5, SOX7, SOX8, SPAG4, SPOCK1, SPOCK2, SPON1, SPRY3, SPTAN1, SPTBN1, SRGAP1, SRGAP2, SRRM3, SSTR5, ST6GALNAC3, ST8SIA1, ST8SIA3, STAP2, STARD9, STC2, STRN4, SUFU,
SULT1C4, SUN1, SUSD4, SYDE1, SYNE2, SYNGAP1, SYT13, SYT17, SYT7, TAF1C, TAFA5, TANC2, TAOK2, TAX1BP3, TBC1D16, TBX3, TCAF1, TCEA2, TCEAL7, TCF7L1, TCF7L2, TCIM, TCP11X2, TDRD10, TDRD5,
TDRP, TEAD1, TEAD2, TEAD4, TECPR1, TEK, TENT5D, TET1, TF, TFPI, TGFB1I1, TGFBR3, TGIF1, TGM2, THSD1, THSD7B, THY1, TIAM1, TIE1, TINAGL1, TJP1, TLCD5, TLE1, TLE2, TLNRD1,
TM4SF1, TM4SF18, TMC7, TMCC3, TMEM100, TMEM132A, TMEM150C, TMEM184B, TMEM204, TMEM207, TMEM255B, TMEM45A, TMEM65, TMEM88, TMEM98, TMPRSS11A, TMTC3, TNFAIP1, TNFRSF19, TNFRSF25, TNK1, TNKS, TNN, TNS1, TNS2,
TOM1L2, TP53I11, TPBG, TPM2, TPST1, TRAF4, TRAF5, TRAPPC6A, TRIM17, TRIM2, TRIM3, TRIM32, TRIM45, TRIM8, TRIML1, TRIOBP, TRIP10, TRMT9B, TRO, TRPC4, TSC2, TSHZ1, TSKU, TSPAN11, TSPAN12,
TSPAN15, TSPAN18, TSPAN5, TSPAN6, TSPAN7, TSPAN9, TTC12, TTC21A, TTC23, TTC28, TUBB2A, TUBB2B, TUG1, TULP3, TULP4, TUSC3, TYRO3, UACA, UBE2E3, UBQLN3, UBR4, UFSP2, UGT3A2, ULBP3, ULK1,
UNC13B, UNKL, USHBP1, USP48, UTRN, VAMP5, VANGL1, VAPB, VASH1, VAV3, VAX1, VGLL4, VWA2, VWA5B1, WASF1, WASL, WDR27, WDR86, WIPI1, WIZ, WLS, WNK3, WTIP, WWTR1, XIRP2,
XKR4, YAP1, YBX2, YES1, YPEL1, ZBTB20, ZBTB39, ZBTB46, ZBTB8A, ZC2HC1A, ZC4H2, ZCCHC14, ZCCHC24, ZDHHC1, ZDHHC15, ZEB1, ZFAND3, ZFHX3, ZFPM2, ZFTA, ZFYVE9, ZKSCAN2, ZMIZ1, ZNF117, ZNF19,
ZNF205, ZNF251, ZNF280C, ZNF320, ZNF333, ZNF347, ZNF423, ZNF433, ZNF442, ZNF449, ZNF462, ZNF467, ZNF483, ZNF496, ZNF503, ZNF517, ZNF521, ZNF532, ZNF570, ZNF594, ZNF596, ZNF608, ZNF610, ZNF618, ZNF677,
ZNF696, ZNF697, ZNF711, ZNF74, ZNF783, ZNF791, ZNF813, ZNF83, ZNF84, ZNF841, ZNF853, ZNF860, ZNF862, ZNF875, ZNF891, ZNF91, ZSCAN18, ZSCAN30, ZSWIM4, ZSWIM5, ZSWIM8
